CPC006 MDST8 6H-emetine dihydrochloride hydrate (74)-0.63
Homo sapiens, Enrichr library LINCS L1000 Chem Pert

Set type: genes differentially expressed after treatment with a drug or compound
Resource: https://clue.io/

Up-regulated or higher (139):
- UTP14A (UTP14A small subunit processome component)
- CD28 (CD28 molecule)
- FDFT1 (farnesyl-diphosphate farnesyltransferase 1)
- ERAP1 (endoplasmic reticulum aminopeptidase 1)
- ATAD3A (ATPase family AAA domain containing 3A)
- L1CAM (L1 cell adhesion molecule)
- CCL25 (C-C motif chemokine ligand 25)
- ARID5B (AT-rich interaction domain 5B)
- CACNG5 (calcium voltage-gated channel auxiliary subunit gamma 5)
- AGPAT1 (1-acylglycerol-3-phosphate O-acyltransferase 1)
- ASPA (aspartoacylase)
- QKI (QKI, KH domain containing RNA binding)
- PKP3 (plakophilin 3)
- ABCA5 (ATP binding cassette subfamily A member 5)
- CD4 (CD4 molecule)
- JPT2 (Jupiter microtubule associated homolog 2)
- GET1 (guided entry of tail-anchored proteins factor 1)
- COPZ2 (coat protein complex I subunit zeta 2)
- AP2S1 (adaptor related protein complex 2 subunit sigma 1)
- EIF4EBP2 (eukaryotic translation initiation factor 4E binding protein 2)
- OR2B2 (olfactory receptor family 2 subfamily B member 2)
- HOMER2 (homer scaffold protein 2)
- CD244 (CD244 molecule)
- LDLRAD4 (low density lipoprotein receptor class A domain containing 4)
- NPRL3 (NPR3 like, GATOR1 complex subunit)
- CNPY2 (canopy FGF signaling regulator 2)
- RAC2 (Rac family small GTPase 2)
- KIF2C (kinesin family member 2C)
- NHLRC2 (NHL repeat containing 2)
- FEZ2 (fasciculation and elongation protein zeta 2)
- BID (BH3 interacting domain death agonist)
- GRN (granulin precursor)
- LOXL3 (lysyl oxidase like 3)
- TESK1 (testis associated actin remodelling kinase 1)
- ATXN10 (ataxin 10)
- ATP2C1 (ATPase secretory pathway Ca2+ transporting 1)
- KLRC3 (killer cell lectin like receptor C3)
- DERA (deoxyribose-phosphate aldolase)
- POLR1C (RNA polymerase I and III subunit C)
- FAM149B1 (family with sequence similarity 149 member B1)
- UBQLN2 (ubiquilin 2)
- MAP3K7 (mitogen-activated protein kinase kinase kinase 7)
- ANKRD10 (ankyrin repeat domain 10)
- AMDHD2 (amidohydrolase domain containing 2)
- HKDC1 (hexokinase domain containing 1)
- HTT (huntingtin)
- BCR (BCR activator of RhoGEF and GTPase)
- CCDC59 (coiled-coil domain containing 59)
- LSM14A (LSM14A mRNA processing body assembly factor)
- DHRS7 (dehydrogenase/reductase 7)
- KAT8 (lysine acetyltransferase 8)
- FBXL12 (F-box and leucine rich repeat protein 12)
- CXCR3 (C-X-C motif chemokine receptor 3)
- HDC (histidine decarboxylase)
- INPP5D (inositol polyphosphate-5-phosphatase D)
- DLEC1 (DLEC1 cilia and flagella associated protein)
- ATP6V1C1 (ATPase H+ transporting V1 subunit C1)
- ZNF10 (zinc finger protein 10)
- PWP1 (PWP1 homolog, endonuclein)
- NPRL2 (NPR2 like, GATOR1 complex subunit)
- AZIN1 (antizyme inhibitor 1)
- DCT (dopachrome tautomerase)
- CACNG4 (calcium voltage-gated channel auxiliary subunit gamma 4)
- REX1BD (required for excision 1-B domain containing)
- HDAC6 (histone deacetylase 6)
- RAP1GAP (RAP1 GTPase activating protein)
- HTATSF1 (HIV-1 Tat specific factor 1)
- LIPA (lipase A, lysosomal acid type)
- FBXO9 (F-box protein 9)
- RAB11FIP2 (RAB11 family interacting protein 2)
- GYPA (glycophorin A (MNS blood group))
- FOXF1 (forkhead box F1)
- ZWINT (ZW10 interacting kinetochore protein)
- GALNS (galactosamine (N-acetyl)-6-sulfatase)
- C11orf71 (chromosome 11 open reading frame 71)
- CAMK1G (calcium/calmodulin dependent protein kinase IG)
- NOS3 (nitric oxide synthase 3)
- ATF1 (activating transcription factor 1)
- ANKRD17 (ankyrin repeat domain 17)
- DENND5B (DENN domain containing 5B)
- CAMK1D (calcium/calmodulin dependent protein kinase ID)
- CERS4 (ceramide synthase 4)
- NABP1 (nucleic acid binding protein 1)
- AQP1 (aquaporin 1 (Colton blood group))
- TSKU (tsukushi, small leucine rich proteoglycan)
- HNF4G (hepatocyte nuclear factor 4 gamma)
- BAP1 (BRCA1 associated deubiquitinase 1)
- CHMP1B (charged multivesicular body protein 1B)
- LPGAT1 (lysophosphatidylglycerol acyltransferase 1)
- PRCP (prolylcarboxypeptidase)
- IPO9 (importin 9)
- ATP2B3 (ATPase plasma membrane Ca2+ transporting 3)
- ALDH7A1 (aldehyde dehydrogenase 7 family member A1)
- AASS (aminoadipate-semialdehyde synthase)
- SMNDC1 (survival motor neuron domain containing 1)
- CARMIL1 (capping protein regulator and myosin 1 linker 1)
- PIGH (phosphatidylinositol glycan anchor biosynthesis class H)
- FBXO28 (F-box protein 28)
- PSIP1 (PC4 and SRSF1 interacting protein 1)
- HEY1 (hes related family bHLH transcription factor with YRPW motif 1)
- MFSD1 (major facilitator superfamily domain containing 1)
- EIF2S2 (eukaryotic translation initiation factor 2 subunit beta)
- HNRNPH3 (heterogeneous nuclear ribonucleoprotein H3)
- CALU (calumenin)
- PAX8 (paired box 8)
- ZXDB (zinc finger X-linked duplicated B)
- TOMM70 (translocase of outer mitochondrial membrane 70)
- BCLAF1 (BCL2 associated transcription factor 1)
- LAMA2 (laminin subunit alpha 2)
- CREB1 (cAMP responsive element binding protein 1)
- SYK (spleen associated tyrosine kinase)
- EIF4E (eukaryotic translation initiation factor 4E)
- ADAMTS7 (ADAM metallopeptidase with thrombospondin type 1 motif 7)
- ATP11A (ATPase phospholipid transporting 11A)
- UBE2C (ubiquitin conjugating enzyme E2 C)
- ASMTL (acetylserotonin O-methyltransferase like)
- GUF1 (GTP binding elongation factor GUF1)
- ATPAF2 (ATP synthase mitochondrial F1 complex assembly factor 2)
- GK2 (glycerol kinase 2)
- EPB41L2 (erythrocyte membrane protein band 4.1 like 2)
- CLN8 (CLN8 transmembrane ER and ERGIC protein)
- GHITM (growth hormone inducible transmembrane protein)
- CD33 (CD33 molecule)
- MAP1LC3B (microtubule associated protein 1 light chain 3 beta)
- EZH2 (enhancer of zeste 2 polycomb repressive complex 2 subunit)
- EIF1AX (eukaryotic translation initiation factor 1A X-linked)
- CLDN7 (claudin 7)
- ZXDC (ZXD family zinc finger C)
- EMC7 (ER membrane protein complex subunit 7)
- CBX3 (chromobox 3)
- CNOT7 (CCR4-NOT transcription complex subunit 7)
- CDADC1 (cytidine and dCMP deaminase domain containing 1)
- CHD8 (chromodomain helicase DNA binding protein 8)
- FOXG1 (forkhead box G1)
- ZWILCH (zwilch kinetochore protein)
- CALM1 (calmodulin 1)
- CAMSAP1 (calmodulin regulated spectrin associated protein 1)
- HFE (homeostatic iron regulator)
- L1TD1 (LINE1 type transposase domain containing 1)

Down-regulated or lower (117):
ABCE1, ACAA1, ACAA2, ADAM18, ADAMTS6, ADAMTS9, ADCK2, ADRA1A, AGGF1, AHNAK, ALDH9A1, ALDOA, ALPL, AMZ2, ARPC2, ARTN, ASB8, ASS1, AVEN, B3GALT1, BATF, BAX, BCKDHB, C14orf93, CACYBP,
CAPN9, CASQ2, CBFA2T2, CCL17, CCL18, CCN1, CD8A, CENPC, CEP97, CHMP7, CLCA2, CLEC1B, CLPX, CLTA, CNOT3, CNOT8, COL4A3, COLGALT2, COPB2, CPSF7, CR2, CREBL2, CRISP3, CRK, CRTC3,
CRY2, CTDP1, CTDSP1, DBR1, DKK3, DNAH3, DNPH1, DPF2, DPT, DSG2, DUSP26, EID1, EIF3A, ELAVL4, EML3, EPHX2, EPS8L1, ESR1, EZR, FAM182B, FLAD1, FOXM1, FRMPD1, GFPT1, GFRA3,
GMFB, GYG2, HFE, HLA-DRA, HSPG2, HSPH1, IDUA, IFI44L, IGFBP1, IGHM, IL16, IL27RA, INF2, ING1, KCNQ2, LHX2, LINC00574, LOC440434, LST1, MELK, MFNG, NAXD, NGRN, NRG1, OR10J1,
PHC1, PIK3C2B, PKLR, PLEKHH3, PPIG, PPP2R5D, PTPRC, PUF60, QTGAL, RBM15B, REEP4, RETREG2, RPL39L, RREB1, TRIM2, USP14, ZNF586
